Organism: Homo sapiens
Source: BioGRID ORCS
Library: Human CRISPR Library v.1.1 (CRISPRn, knockout, Cas9)
Format: Pool, negative selection
Genes scored: 17995
Analysis: BAGEL
Hit criterion: Score.1 (Bayes Factor) > 0.0
Study: Behan FM (2019), PMID 30971826

Hits (1323):
YRDC, YARS1, WEE1, VCP, UBL5, UBE2I, POLR1F, TUBGCP4, TOP2A, TMED10, SRSF3, SRP19, SPC24, SNW1, SNRPG, SNRPF, SNRPE, SNRPD3, SNRPD1, SNRPA1, SF3B5, SF3B4, SF3B2, SF3B6, SARS1,
RSL24D1, RRN3, RRM1, RPS8, RPS4X, RPS3, RPS28, RPS20, RPS18, RPS15A, RPS12, RPS11, RPL6, RPL5, RPL37A, RPL34, RPL32, RPL31, RPL30, RPL23, RPL21, RPL18A, RPL15, RPL13, RPL12,
RPL11, RPF2, RPAP1, RPA3, RGPD6, RBBP4, RAN, PSMD6, PSMB6, PSMB3, PSMA6, PSMA3, PSMA2, PRPF38A, PRPF31, PRPF19, POLR3B, POLR2G, POLR2D, POLR2B, POLR2A, PHB2, PCNA, NSF, NPIPA5,
SNU13, NARS1, CIAO3, MED6, MAD2L1, LUC7L3, KIF23, IARS1, H2BC15, GTPBP4, GTF2B, GPN2, FDPS, FAU, FAM86B1, ERH, EEF2, DTL, DENR, DDX56, DARS1, CTDP1, CKAP5, CCT3, BIRC5,
BCL2L2-PABPN1, BCAS2, BANF1, AURKB, ABCE1, POLR2F, DHDDS, POLD1, LTO1, EIF3F, RAD51, PSMA1, RPS21, SF1, CCNK, RPL19, PLK1, RCC1, EIF1AX, CHMP2A, CPSF3, KIF18A, ALG2, GMPPB, RPL27A,
RCL1, PSMA5, DKC1, POLR3A, TUBG1, SPC25, SF3B3, PAFAH1B1, ARL2, SNRPB2, RANGAP1, LSM5, NCBP2, RPL8, PUF60, CCT6A, ACTR10, TUBB, DYNC1I2, RBM39, INTS11, MED14, UXT, QARS1, NEDD1,
SAP30BP, POLR2H, EIF4A1, RPS15, PPWD1, NUBP1, ACTL6A, GSPT1, SMU1, RPS23, UBTF, EIF3D, MCM2, SBDS, WDR43, PSMB2, RBMX, CCT8, NCBP1, RPL7A, RPS19, HNRNPK, GINS2, EIF3A, GRB2,
PPP1R8, PAK1IP1, EIF3B, ANAPC10, LSM2, MAK16, RPL23A, CPSF2, SEC61A1, SF3A3, TRAPPC3, PSMD12, RPS7, VPS25, CDC20, MARS1, PSMA7, NUTF2, LAS1L, PMF1, TBL3, NUDT21, BUB3, COPB2, RHEB,
COPB1, RACK1, EIF4A3, YJU2, NOP16, ESPL1, THOC2, HEATR1, GUK1, CDC7, RPL10A, RPL3, NRDE2, SLU7, DDX49, CCT4, RUVBL2, H2BC9, PSMG4, ALG1, PSMB5, GTF2A2, UFC1, IPO13, CRNKL1,
RPL36, UTP15, ATP6V0C, SACM1L, PSMB4, INTS6, PRMT1, NAT10, CARS1, SNRNP25, NRF1, DTYMK, MAT2A, RPA1, RPS16, HMGCS1, VPS28, RPLP1, CDC27, UBE2M, H2BC7, PRPF8, PSMD11, PSMD3, RACGAP1,
RBX1, HNRNPL, RPLP2, RPS6, XRCC6, RBM14, MYC, SCD, KCMF1, PKMYT1, CENPM, OSGEP, U2AF1, CENPE, VARS1, RSL1D1, EIF2B2, PLK4, TONSL, WDR1, NDUFAF1, KDSR, CENPC, CNOT3, PPIL1,
GNL3, TBC1D3F, COPZ1, PPP1R12A, HAUS3, INTS9, SS18L2, NIFK, PRAMEF5, CSE1L, RRS1, LCE1E, MRPS21, LSM3, PFDN6, UBA5, DDX54, WDR77, H2AC14, CDC5L, EIF2B3, DDX20, ARIH1, SNAPC1, MED11,
ERCC3, GGPS1, 729574, ORC6, BUD31, LARS1, CDT1, WDR33, NXT1, TIMM10, ELOC, TSLIG1, RPL7, YBX1, RPF1, EIF2B5, PSMC3, CPSF4, GNL2, MFAP1, AARS1, MDN1, PMPCB, PRPF38B, CDC16,
SNRNP200, NUP88, EFTUD2, NOP58, POP5, LSM4, RPL14, DDB1, EGFR, SRP54, PRIM1, KAT8, PPIL2, LGALS9, POLR2C, TIMM9, SOD1, RPSA, SUPT16H, PHB1, METTL14, ISCU, UFD1, COPS2, ALG1L1P,
HAUS1, USP39, RPL24, SDAD1, RPS5, TSR2, CDC123, GTF2E2, NLE1, DAD1, EIF2S3, PCBP1, ELL, WDR75, DNM2, ARF4, EFL1, ABCB7, SKP1, ATP6V0D1, NIP7, SNAPC3, U2AF2, KARS1, SRSF2,
HAUS5, KIF11, PPP1R10, ECD, PWP2, MIS12, ACTR1A, CLP1, UBA52, GET3, RPL36A, DHX15, GABPB1, DYNLRB1, PPAN, PCBP2, UTP6, LYRM4, MYBBP1A, ZCCHC9, CDC42, TRIAP1, KIN, CHEK1, POP1,
PTPN11, TTC27, COPA, PRPF4, SDE2, CHAF1B, NSA2, UTP20, SEC61G, ALDOA, SPDL1, NAPA, AQR, RAD51C, MED20, RPS13, MCM3AP, PMPCA, EIF3I, IPO11, NSL1, CDK7, SRSF1, HINFP, CDK9,
H2BC3, XAB2, ZBTB11, RPL13A, PPP1R11, PSMD4, ANAPC1, PPIL4, COPS5, DUT, SNRNP40, EIF2B4, TNPO3, FARSA, ALG14, TUT1, SF3A1, RPS9, RARS1, PSMD14, PFDN2, CCT2, CDK1, XPO1, GINS1,
SUPV3L1, PCID2, PMF1-BGLAP, CCNA2, ACTR6, TXNL4A, RAC1, PPP1R7, SPOUT1, PAM16, JUP, SNRPD2, ATP6V1E1, CTCF, EIF5A, RRP9, SCFD1, CDC26, GRPEL1, UBB, DHX9, H2BC4, CDK11A, EIF3G, DHX16,
COX7B, WDR70, URI1, BUD23, TRAPPC1, MPHOSPH10, KRTAP5-10, LSM7, BRD4, TTC1, TOE1, IMP4, DDX47, S100G, TICRR, NUP160, KSR1, DNAJA1, NOL6, PSMC2, HAUS2, EIF2S1, TRNT1, SMC1A, POLR2L,
TBCA, ZBTB35, CDC23, KNL1, IGBP1, NUP50, RBBP5, NUP133, HCFC1, MYH9, DBR1, CDC37, RIOK1, TUBGCP3, DDX18, TRAPPC8, RPP38, BCLAF1, MT1E, SGO1, GINS4, NVL, RPA2, LCE1A, SEC13,
SUPT5H, KRTAP9-4, ABT1, EXOSC9, WDR18, FBXO5, YAP1, SART3, VDAC1, DDX21, TRAPPC2, CENPN, NOL9, NUF2, RUVBL1, PPP1CB, EIF4E, SASS6, SF3A2, PSMB7, IMP3, ATP5MF, FARSB, DIMT1, TXN,
PRELID3B, VIRMA, PSMA4, TMSB4Y, DCTN3, RHOQ, HAUS8, RPS10, PRAMEF6, WARS1, POLR1C, RPL22, RPL18, DNAAF10, CRCP, RPS24, PRPF3, PPP1CA, POLR3C, RMP64, TOMM22, POLR1B, NOP56, PLRG1, NUS1,
STX18, LSG1, PSMC4, TSG101, RPL26, PHAX, CDC45, PSMD13, NHP2, SRSF7, UTP4, PRELID1, EIF3J, PPP4C, DHX37, RABGGTB, RPL7L1, DDX51, UBA1, SLC9B1, MTBP, CENPK, SFPQ, TUBGCP6, MED30,
CHCHD4, PDPK1, UTP11, XRCC5, TFIP11, POLR2E, XRN2, PYROXD1, CENPW, NAPG, SCAP, RPL17, RPS29, INCENP, GTF2H2, RTF2, LETM1, AFG2B, RPS25, MRTO4, SDHC, EXOSC2, SNUPN, HAUS7, DNTTIP2,
RNF20, VCY, GET1, BRF2, PPIA, PES1, DHX33, RPL35A, GEMIN6, ZNHIT2, RPL27, AAMP, POLR3K, MED31, RFC3, TANGO6, RFC2, GPS1, TP53RK, DPAGT1, PPP2R3C, EIF3E, POLR2I, HJURP, DDOST,
IMPDH2, RFC5, WDR3, COPE, STX4, NUP155, NDUFAB1, AHCTF1, DYNC1H1, ARCN1, INTS4, TUBA1B, RTCB, AK6, GYPE, NUDT4, PPP3R1, RRM2, DCTN6, PGAM4, RPP21, FIP1L1, ARPP19, COPS6, SMC3,
ASH2L, RPLP0, PDCD11, INTS3, NDUFB3, SNAPC2, NUP98, PRC1, ATR, TAF6, COPS8, CCNH, MRPS10, NAA38, GEMIN4, USP37, NT5C3A, HSP90B1, SIN3A, TOMM20, ANLN, EPRS1, DPH3, ABCF1, POP7,
UBE2Z, DBF4, GTF2E1, DDX3X, NDUFB10, TMA16, PSMG3, EXOSC6, EXOSC3, PKM, CINP, DHPS, CCNL1, MED28, HARS1, RFC4, TAF1C, NDE1, LCE1F, KRTAP5-6, POLE2, PARD6B, H2BC11, H2AC16, TUBA1C,
RPS27A, GARS1, ATXN10, SC5D, GTF2H4, UTP25, POLR2K, LAGE3, RPS2, CCT7, THG1L, MCM6, KIF4A, CHMP6, PISD, THAP1, NOC2L, UFSP2, NKAP, TAF12, COX17, SNAPC4, ACLY, SHC1, KRTAP4-11,
ORC1, RRP12, MCM7, SLC33A1, MED22, EWSR1, RBM25, CYCS, KRAS, PTPA, NEDD8, MED7, PLAGL2, TRIM37, MRPS6, NHLRC2, CPSF6, TARS1, EXOSC4, TBCD, NOL12, PSMG2, SSU72, HSCB, H2BC13,
COG3, YAE1, DNAJC17, FBL, CCNC, NMD3, BUB1, UPF1, RPL4, MICOS10, NAA20, NPLOC4, SOS1, PSMG1, ANAPC2, HAUS4, NAA15, POLD2, DIS3, PSMB1, DDX10, RINT1, HTATSF1, SMC4, ANKLE2,
CWC22, TRIM49D1, CCT5, TIMM44, GABPA, BOP1, EIF6, NDUFS5, CAPZB, INTS2, DHX8, SNAP23, RPL38, EIF4G2, LONP1, RRP15, NOL10, MRPL34, EIF3CL, BUB1B, INTS8, RRP7A, TERF1, SPCS3, COPS4,
KPNB1, SSRP1, RNPS1, DR1, SKIC8, MED18, THOC3, RRP1, U2SURP, RPS14, GTF3C5, PRR13, PABPC1, MTREX, H2AC15, UTP18, SRBD1, NAA10, MASTL, GTF2H2C, MUC20, POLR3G, PELP1, RPAP2, UFL1,
TARDBP, THOC5, UQCRFS1, MCM5, RNF113A, NUCLEOLIN, RBBP6, FXN, ZNG1A, XRCC3, ATP2A2, ISCA1, SAE1, SF3B1, SNRPB, PPP1R2, SYMPK, RPP14, POLR3F, GTF2F2, CPSF1, CKS2, MAX, UBE2L3, NOL7,
ATP5MG, AKR1B15, RAP1B, SNRNP70, EIF1, ATP5F1A, USP17L5, DCTN5, ATP5F1B, GPKOW, EIF5, IFITM3, ZNF479, TTI1, BMS1, GPN1, WDHD1, CHAF1A, RCN2, CCNB1, CDCA8, ATP5PB, MRPL35, KANSL3, BRF1,
GTF3C2, NDUFB9, RBMX2, ATP5F1D, DNAJB11, SBNO1, TUBGCP5, RPL28, ESF1, PPA1, HSPE1, CFAP298, ATP6V1B2, WDR36, PIGC, YKT6, PGAM1, TRRAP, PA2G4, INTS15, GGTLC2, KLF5, ERVW-1, SPTLC1, MED27,
ZPR1, EXOC3, H3C13, POP4, SRP9, FASN, FAM25A, NOP10, DHFR2, EXOSC7, NUP85, NDUFA8, ICE1, EIF5B, PSMD1, WDR12, WDR46, ATP6V1D, CFAP20, DEXI, PNN, MRPS33, URB1, PRPF40A, MVD,
GNL3L, SLC25A3, IFNA5, ENY2, KRTAP4-2, SNRNP27, KCTD9, RBM17, BNIP1, UBA6, KRTAP5-11, PTMA, UBR4, TPR, UPF2, FDX2, SPMIP10, PCM1, CENPI, SKAP2, NOC4L, NOL8, MCM3, ZNG1C, POLR1E,
NDUFB1, ZMAT2, H2AC17, MTOR, ZNF83, ACACA, ZCRB1, TIMELESS, TAF2, FAAP24, OSTC, ELP2, RTEL1, DDX6, OGDH, TAF10, RTF1, MRPS34, TLK2, MFN2, SKP2, TAF1B, SRP72, PRPF39, BORA,
POLE, ILF2, BTAF1, VCF2, TFRC, RIOK2, SRRM1, MRPS35, PGD, PNO1, RPL35, DDX41, RTRAF, ZNF407, DPCD, SETD1A, VEZF1, TAF8, NFS1, WBP1, GMPS, CLTC, BRIX1, ERCC2, KRR1,
CTNNBL1, DDX46, VPS26A, MCTS1, H2BC21, TRAPPC5, EEF1A1, POLR1H, METTL16, ESS2, SKA2, ERGIC2, PREB, HNRNPC, ACTB, RNGTT, NUP93, ITGB1, CDK12, NUP214, TCERG1, ATP6V1G1, POLR1A, SPIN2A, GEMIN5,
RNPC3, DSG2, CDC73, GEMIN7, MRPS18C, NDUFA3, MMS22L, GTF2H3, AFG3L2, ADH5, TPX2, ITGAV, H3-4, PDZK1, MRPS25, TNPO1, SMS, FCF1, IDH3A, ATP1A1, PABPN1, PGK1, SLC25A38, AFG2A, DNM1L,
HSBP1, NDUFC2, H2BC8, BANP, AMD1, NUP58, POTEJ, TIMM13, RFK, YIPF5, SLC35A3, METAP1, ARHGEF7, THAP5, NUDC, SAP18, GTF3C1, ANAPC4, RAMAC, PIGB, YEATS4, MSMO1, ZNF630, COX20, CLSPN,
LTV1, SSX2, RNMT, TRAPPC11, CENPU, EIF5AL1, ALG11, GFM1, NFYB, TTC4, NDUFB5, TPRKB, AZI2, DHX36, TRIP13, POLD3, CDCA5, NDOR1, IQCB1, EEF2KMT, CIAO2A, DOHH, MBTPS2, KANSL2, ALYREF,
GML, PRKCI, SMC5, TOMM40, BAK1, STT3A, TCEAL7, CSNK2B, NPAT, RNF4, PYURF, CHRFAM7A, HMGA1, ZNF285, PGGT1B, CIAO2B, GBF1, BYSL, KATNB1, TGIF2LY, PPP4R2, TOPBP1, AIRIM, EIF2S2, FSAF1,
H2BC5, GRWD1, PRB1, ZC3H8, WFDC13, COA5, FDXR, NDUFA13, KRTAP4-8, NFYC, TCP1, C9orf85, ZNF486, CMTR1, FNBP4, POMP, TOMM7, DUXA, DMAP1, NOTCH2NLA, PSMC1, VTI1B, ATRIP, ANAPC5, WDR82,
AP2M1, AKTIP, TMEM183A, FMC1-LUC7L2, GLRX5, PRMT5, COX7C, TMEM167A, DHFR, ADSL, LIN52, BMPR1A, SLC16A1, TOP1, MIX23, PWP1, ANAPC11, NRBP1, SPDYE1, NDC80, ZNF664, PDCD7, PDIA5, BOLA3, RFT1,
CHERP, CENPA, PHF5A, RAB1A, CSTA, RBM8A, METTL18, CD86, SLC25A26, DSTN, GTF3C4, CIAO1, ATP6AP2, GEMIN8, HDAC3, CHPT1, WFIKKN2, IFNL2, TRMT10C, EXOSC5, PITRM1, SMC2, NOP9, LIN28B, TMEM258,
SRSF6, IER3IP1, SMNDC1, GTF2F1, CYFIP1, SARS2, TFAM, NOPCHAP1, EIF3C, DEFB103A, TXNDC9, ELP4, RPRD1A, EIF3M, HNRNPU, LCE2D, POLA2, NFIA, DDRGK1, WDR5, CEACAM5, RRAGC, AKIRIN2, ZNF85, TBCB,
CCDC51, ACVR2A, NUBP2, TIMM22, PPP1R14B, KIF18B, TAS2R46, MEPCE, MRPS11, DNAJA3, ANXA8L1, CENPL, MST1, LAMTOR3, MMS19, UBE2V1, CMPK1, ZNHIT6, IK, CSTF1, SHOC2, CEP350, COPG1, SLC39A7, FKBP3,
RBM48, HIBCH, POLRMT, RAD21, RPTOR, RWDD4, DDX39B, PSMC6, DYDC1, SUDS3, MRPL42, PAICS, ATF4, ZRANB2, ACTR3C, SLC35B1, TLCD1, SFSWAP, CACTIN, MRPS14, PTPN23, RTTN, ME1, TCAF1, UBE2C,
MRPL41, MED10, MAU2, TRMT11, NDUFA11, MRPS16, YWHAE, SEC62, C19orf53, UBA2, CLNS1A, UQCRQ, CSTF3, UCHL5, TTC19, HSPA9, GPHRA, KRTAP9-2, FTH1, ZWINT, ALG10B, NIT2, LETMD1

Screen: Cell-essential genes in C2BBe1
Genes with a Scaled Bayesian Factor (BF) greater than 0 were identified as fitness genes (hits) for this cell line in this CRISPR screen. The modified BAGEL analysis computed gene-level BFs by the sgRNAs by averaging them instead of summing them. A 5% FDR threshold was used.
Cells: C2BBe1 (Colonic Adenocarcinoma Cell Line)
Setup: Timecourse, 14 Days
Phenotype: cell proliferation
